Longitudinal Measures Fshd Biopsies GSE140261 1
Homo sapiens, Enrichr library RNAseq Automatic GEO Signatures Human

Study: GSE140261
Set type: genes differentially expressed between conditions of a GEO RNA-seq study

Up-regulated or higher (250):
IL4R MATCAP1 ANXA2 AJUBA SLC2A3 MSN OSMR LAMA4 SPTAN1 KIRREL1 FSTL1 F2R MEOX1 MYOF FBN1 ABCA7 SVEP1 IL1R1 TMEM184B BTBD19 CLIC4 NAB2 TUBA1A LRP1 CEP170B
MVP LIMK2 SRSF12 CD47 PYGB SIDT2 FADS3 TP53I11 CNOT12 MAN2B2 EPB41L3 AKAP12 PLEKHO2 COLGALT1 CMAHP MYEF2 SH3BP5 MTCL2 GDI1 TGFBI ACTN1 ANXA1 CREB3L2 VAMP1 CLIC1
WWC3 DLC1 HABP4 IFFO2 COL4A2 TRIM38 NTN4 PEA15 CSRP1 DYNLL1 PI4KAP2 VIM TMEM140 ITIH5 NOTCH2 TMSB4X SYT11 S100A4 TRPV2 C1R FLNB AOC3 LSP1 PNP ARHGEF10
KCTD10 AVPI1 NES CNN3 ANTXR1 CDCP1 NFKB2 CCN1 FGFR1 CBX6 COL12A1 NABP1 TMEM43 MFAP4 TUBA1B TEP1 COL4A1 DCHS1 COL6A1 CRIP2 IQGAP1 ZYX DPT BCL2L1 GALNT6
SLC35F2 TUBB6 CDKN1A PPP1R13L DNASE1 PLEKHG2 FN1 MRC2 VASP JOSD1 DCN NDRG1 CX3CL1 VAT1 CSPG4 BOC GPR161 SHROOM1 IL5RA SYNGAP1 CAP1 TSNAXIP1 TNFRSF10D SLC23A3 TGFB3
BTN2A1 KANK2 MYH9 ADORA2A TAGLN2 GALNT10 TPM4 WDR91 CCN2 SERPINH1 NPHP4 FGF18 SEMA7A ACTN4 GSN SLC12A7 KATNIP F13A1 DCLK1 ELN MYADM YEATS2 PHYKPL MGP LTBP2
MS4A14 HGF TMEM150B PTMS FLNA CNKSR3 RRBP1 LZTR1 SERP2 MYL9 CLU ITGA3 SH3GLB2 CD44 ICOSLG NIBAN2 ARHGEF17 MAPK8IP3 CYFIP1 C3 EEF1A1 TNC FBLN1 RUNX1 COL3A1
CPT1A TNFRSF10B KLF6 CDR2L CMKLR1 SERPINI1 LASP1 MICAL1 THBS1 CALD1 AEBP1 CORO1C STAB1 TNXB IGFBP2 KIFC2 DYRK3 MMP24 CNTNAP1 EFEMP1 MPZL2 DGKI PPP1R18 HAND2 LOXL2
LAMB2 PLEKHG5 PLK3 STAT6 LRRC37A3 ZC3HAV1 NECTIN2 ADAMTS4 PLS3 PIEZO1 MYO1D MGAT5 CCDC80 SLC7A1 PKD2 PTGIR SYNE3 COL6A2 BCAM THBS4 LACC1 COL6A3 DLL1 DUSP18 TIMP2
COL1A2 PFKP COL18A1 ACTG1 ACVRL1 PLVAP SARDH PLXNB2 NAP1L5 CCND1 COL1A1 CILP DAB2 TAGLN KLHL29 ARPC1B EMP1 MCAM SDC3 C1S ARHGEF2 RGS6 MYO15B TJP3 ACTA2

Down-regulated or lower (250):
CBLL1, CIART, TOP2B, CDKAL1, POU2AF2, ZC3H6, ZNF619, TADA1, MTCO1P2, TOMM20, ESR1, CBR4, ASF1A, POLR3F, SIM2, MBD4, DBP, CTD-2331H12.8, HAS3, MAP10, ZMYM5, LANCL2, RP11-159J3.1, GULP1, LACTB2,
ANKRD20A5P, PGAP4, GAPDHP44, STIMATE-MUSTN1, RP11-352E6.2, MTND5P12, RIC8B, METTL21EP, ABCC6, FHIT, TMEM26, FOXJ2, PSME3IP1, ABCC6P2, B4GALT6, DEK, TMEM170B, CGGBP1, ZNF639, ZDHHC21, TMEM161B, MTCO1P22, TTC32, KIF25, CNKSR2,
ZBTB6, ING2, AKAP19, TMTC4, TPM3P2, BNIP3P1, LRRC37A7P, RC3H1, FANCM, CNIH1, THAP9, EBAG9, ZCCHC4, PRDM10, ZNF658B, FHIP2A, MTCO1P11, NR1D2, INO80D, MTCO2P12, QSER1, PTGDR2, IKZF2, DDX59, GTF3C3,
ZNF148, GSDMC, SIM1, MROH8, TPT1P9, AKAP7, WFIKKN2, MCUR1, HOXA11, APOL5, FAM133B, GAPDHP73, IMPA1, DNAJC25, CDCA4P4, TRIM13, ABCB4, RP11-460N11.2, UBBP4, FRMPD4, C11orf58, MPV17L, CYP27A1, N4BP2, OTOGL,
SLC25A40, BMS1P1, PIK3C3, PCGF6, NR3C2, TPT1P4, IMPACT, CLEC2L, B3GALT1, CENPV, MIX23, RTCA, MTCO1P40, MOSMO, ZNF100, MACO1, ST6GALNAC3, PDIK1L, TMEM116, GREB1, FBXO25, ZFPM2, DHFRP1, CCDC59, PPP6C,
GOLT1B, PTER, CDCA7L, CCNG1, GTF3C4, MTND4P35, RMI1, HMGB1P5, ZNF195, POTEF, HSPA14, MTATP6P2, GADD45G, KLF9, PGGT1B, DMGDH, TPCN1, XPA, TM2D1, SCN7A, BORCS7, VTI1A, ABCA11P, FBXO48, ANKRD12,
GAPDHP65, RABGEF1, ZBTB33, COA5, MFSD11, MTCO3P13, PIGW, ZW10, PTDSS1, EXOC8, BAZ2B, MAPK8, RP11-846F4.6, ZNF808, CATSPERE, MYNN, CA4, ALG10, MTCO3P22, SNCB, FYB2, VEZF1, TDRD3, MCPH1, GNPDA2,
DNAJC28, NRIP1, ABHD17B, HOXA13, HSF2, MASP1, AMER1, RFESD, KCND3, ZNF138, ACSM2B, YEATS4, ZNF398, MTND6P4, NOA1, EEF2K, NUDT12, ETFBKMT, FMO2, NACA4P, RNF150, PDE4A, DMAC2L, C2orf69, CEP85L,
C1GALT1, GCFC2, ZFP62, HOXA9, PIGH, ARL14EP, FOXO3, PIGF, LNPK, THSD4, ZNF3, NEK10, NUFIP1, ZBTB41, MTND6P3, SCYL3, PEX3, MTRF1, VCPIP1, COG2, P2RY1, H6PD, ENY2, ODAD4, ADK,
TPM3P8, PAX6, DMXL1, TEF, TMEM69, MPPED2, ZBED6, TRAPPC13, GLDC, MTRNR2L13, LSM5, EPS15L1, NEDD1, HSP90AB2P, IFT81, RBL1, PEX2, ATG5, SETBP1, GTF2IRD2, RP11-438J1.1, MTND5P11, ADAMTS7P1, XRN1, MYLK4
